Green Polyphenol Egcg Mdscs-Mediated GSE135685 1
Mus musculus, Enrichr library RNAseq Automatic GEO Signatures Mouse

Study: GSE135685
Set type: genes differentially expressed between conditions of a GEO RNA-seq study

Up-regulated or higher (250):
Abca5, Abhd17a, Abracl, Acot1, Acsbg1, Actr6, Adipor1, Aip, Ak6, Alkbh7, Amdhd2, Ankrd9, Apol7b, Ar, Arf5, Arl11, Atg101, Atp5f1d, Atp5f1e, Atp5mk, Atp6v0b, Atp6v0e, Aurkaip1, AW822252, B430203G13Rik,
BC100530, Bcas2, Bcl6, Bnip3, Borcs6, Card19, Ccdc126, Ccr7, Cdc34, Cdk15, Cdk2ap1, Cdk2ap1rt, Cebpd, Cenpa, Chchd10, Chchd2, Chmp2b, Coa3, Coa6, Cops9, Coq4, Cox7a2, Cox7a2l, Coxfa4, Creg1,
Cript, Crls1, Cuta, Cyba, Drap1, Dusp2, Dynll1, Dynlt1b, Ednra, Eid1, Eif3e, Eif3f, Eif3h, Eif4e3, Eif4ebp1, Ethe1, Faap20, Fam162a, Fam89b, Fbxl8, Fbxo31, Fh1, Fis1, Frat1, Frat2,
Ftl1-ps1, G0s2, Gabarap, Gadd45a, Gadd45g, Glipr2, Glrx3, Cycs, Gm10163, GM10717, GM10718, GM10719, GM10721, GM10722, GM10800, GM10801, Gm12397, Gm12895, Gm12896, Gm15429, GM15662, Gm20716, Gm21988, GM28048, Gm28437,
Gm29013, Gm29216, Gm42715, Gm5617, Gm6061, Gm8797, Gpr27, Gpx4, Grem1, Gtf2a1, Gvin1, H2ac18, H2az1, H2az2, H2bc4, H3f3a, H4c18, Haus2, Hebp1, Hgsnat, Hmgn2-ps, Hnmt, Igha, Igkv15-103, Igkv6-17,
Igkv8-16, Bri3, Klc3, Lars2, Ldha, Lmo4, Lonrf1, Lrrc61, Lsm8, Ltb, Mob4, Mpc1, Mpst, Mrpl20, Mrpl32, Mrpl33, Mrpl57, Mrps18c, mt-Atp6, mt-Co3, Mtrnr2l7, Ndfip1, Ndufb11, Ndufb4, Ndufs7,
Ndufv2, Nip7, Nxn, Paip2, Pcbp2, Pdcd10, Pde6d, Phospho1, Pithd1, Plp2, Polb, Ppp1ca, Ppp1r2, Ppp2cb, Psma7, Psmb3, Ptges3, Pycard, R3hdm4, Rabac1, Ramac, Rapgef4, Rbm3, Rbm38, Rcan1,
Rell1, Riox1, Rnasek, RP23-144N15.3, RP23-402O17.1, Rp9, Rpl10, Rpl13a, Rpl15, Rpl18a, Rpl22l1, Rpl30-ps10, Rpl31, Rpl31-ps8, Rpl34, Rpl9, Rplp1, Rps10, Rps14, Rps16, Rps18-ps3, Rps23, Rps27a, Rps27rt, Rps3,
Rps5, Rps7-ps3, Rps9, S100a10, S100a8, S1pr4, Sar1b, Scand1, Scnn1a, Sdhb, Selenof, Sephs2, Serp1, Sf3b5, Sft2d1, Snrpb2, Sptssa, Sri, Srp9, Stfa3, Susd3, Sytl1, Tdp2, Thap4, Thoc7,
Tmem134, Tmem167b, Tmem203, Tnfrsf13c, Tomm20, Tpd52, Tpgs1, Tprg1l, Tpt1, Tpt1-ps3, Trappc2b, Tspan13, Tst, Ubald2, Ubb, Ubb-ps, Ube2b, Unc119, Uqcrq, Vamp8, Vwa5b2, Wfdc17, Zfand4, Zfp1007, Zswim7

Down-regulated or lower (249):
Fasn, Trim30b, Zfp871, Rrbp1, Il6st, Lyrm9, Gvin5, Akap9, Vps13c, Cbl, Gcn1, Herc1, Vps13b, Mmp12, Fn1, Col4a2, Golga4, Nsd1, Sptan1, Oasl2, Sash1, Pmp22, Nin, Arhgef12, Robo4,
Trio, Smcr8, Mx2, Atp11a, Gm9830, Rpl37rt, Gvin4, Dse, Slc7a11, Saa3, Esm1, Serpinb9, Kitl, Srcap, Alox15, Dido1, 9930111J21Rik1, Trrap, Grk3, Ep400, C3, Klhl11, Lyst, Ahnak, Zzef1,
Rps6kc1, Ranbp2, Nktr, Spen, Plec, Arfgef3, Gm13736, Slc7a2, Dst, Adam19, Ccn2, Kmt2c, Fyco1, Ckap5, Mycbp2, Dync1h1, F2r, Vwf, Golgb1, Chd2, Fryl, Srrm2, St6galnac2, Tbc1d9, Alpk1,
Sdc3, Atrx, Kif13b, Son, Itga1, Birc6, Ubr4, Bdp1, Lama5, Mdn1, Ptgs1, Syne2, Cish, Tnrc18, Cdh5, Cenpe, Met, Mrc1, Abcc1, Flt4, Prg4, Arg1, Nrp2, Sparc, Dock10,
Tet2, Socs2, Prrc2c, Utrn, Trim34b, Dnah8, Flnb, Serpina3i, Pi4ka, Havcr2, Mki67, Gm12715, Gnptab, Syne3, Plxna1, Macf1, Pagr1a, Parp14, Piezo1, Arhgap31, Epx, GM9864, Chd7, Cep192, Slco2a1,
Luzp1, Unc5b, Pde4dip, Cbfa2t3, Idi1-ps1, Itsn1, 2610005L07Rik, Hectd4, Tcof1, Csf2rb, Bptf, Slfn4, Dlc1, Muc6, Smg1, Nudt12, Phldb1, Epb41l3, Dlg2, Tmem26, C4b, Dot1l, Gm28036, Huwe1, Ahnak2,
Bltp1, Dmxl2, Dennd2b, Cmklr1, GM42641, Cfb, Lcor, Cntrl, Itsn2, Trim56, Tlr8, Zfp609, Oas2, Slfn5, Col4a1, Pcnt, Myo10, Msr1, Zcchc2, Kmt2d, Vcan, Wdfy2, Fcgr2b, Sned1, Adnp,
Baz2b, Plvap, Lipg, Notch1, Cxcl3, Med13l, Sipa1l3, F13a1, Helz2, Serpina3g, Rbbp6, Gm5113, Zc3h12c, Psme2b, Hyou1, Ogt, Herc2, Otud4, Trim26, Kdr, Aff1, Snrnp70, Fmnl2, P2rx3, Ankrd11,
Fmn1, Mga, Mgam, Gbp7, Usp34, Atp7a, Hipk2, Col18a1, Sema6d, Zbed6, Ugt1a5, Dpep2, Tmem72, Vasn, Sfi1, Dock4, Mcm3ap, Cep350, Gm7887, Plxnd1, Cacna1a, Cd5l, Acaca, Dgkh, Uba7, Utp20,
Ash1l, Cacna1e, Adgrf5, Tmcc2, Sptbn1, Igfbp7, Trim30a, Lrp1, Rnf213, Ahrr, Sh3pxd2b, Ncor2, Cd55b, Trim34a, Arid5b, Agrn, Mrtfb, Gm26992, Eif2ak2, Prpf4b, Kcnj10, Hspg2, Dnali1
